Gene list: FGFR1 knockdown 96h HEPG2
Species: Homo sapiens
Database: Enrichr library L1000 Kinase and GPCR Perturbations
Set type: genes differentially expressed after knockdown, knockout, mutation or overexpression of the named gene
Resource: https://clue.io/

Up-regulated or higher (300):
AAK1, ABCD1, ABHD8, ABL2, ABR, ACR, ACSBG1, ACVR1B, ADAMTSL2, ADCY9, ADGRV1, ADRB1, AKAP17A, ALPI, AMACR, ANGEL2, ANP32CP, AP5Z1, APOOL, ARHGEF38, ARL15, ARSD, ASB4, ASTN1, ATP2B3,
ATP8B3, ATXN7L1, BARX1, BEST1, BLZF1, BNC1, BTRC, C14ORF56, CAMTA2, CAPN10, CARD9, CASS4, CBR3, CEP350, CHRNB4, CLCN6, CLK3, CNGB1, CNNM2, CNOT4, COL19A1, CPEB3, CRHR2, CRTC1, CRYBA2,
CTAGE11P, CYP2U1, DEPDC5, DFFB, DGKI, DGKQ, DHRS12, DLGAP1, DLGAP4, DLX6, DNASE1, DOCK5, DRD3, DUX4L8, EEA1, EEF1A1, EHMT1, ELAC1, ELL, ESS2, ETV7, F10, FAM13C, FAM204A, FARP1,
FBXL8, FFAR3, FMNL1, FMO6P, FN3K, FOXD3, FRMD1, FSCN2, GABRA4, GADD45A, GALR2, GCK, GCM1, GDF15, GIT2, GJA3, GLRX2, GMEB2, GNGT1, GPR27, GPR37L1, GPR4, GPR45, GPR68, GPR75,
GRM5, GTF3C5, GUCY1A2, GUCY2F, H2AC15, H2AC18, H2BC11, H2BC21, H3C12, H4C8, HCG9, HES2, HGFAC, HINFP, HOXD12, HPS1, HPSE2, HRH2, HSD17B1, HSD3B1, HUS1, IBA57, IDUA, IKBKG, INSL6,
IQCE, IQSEC2, JPH3, KCNA1, KCNA10, KCNAB2, KCNH4, KCNV1, KCTD17, KIF26B, KIF2A, KLHL36, KRTAP1-1, L3MBTL1, LFNG, LMO1, LOC100129648, LOC257152, LYRM1, LZTS1, MAP3K20, MAPK11, MAPK4, MARK2, MAU2,
MIP, MLLT1, MON1B, MPIG6B, MR1, MRTFA, MTNR1A, MTRF1, MYO10, N4BP2L1, NADK, NEUROG3, NF2, NFKB2, NOL10, NPPC, NPRL3, NTN3, NUDT9, OGFR, OPRD1, OR2F1, OR2J2, OR7C1, OTOF,
OXT, PACC1, PACS1, PARD6B, PCDHB8, PCDHGB6, PCYT1A, PDE1B, PDPK1, PDX1, PDZD7, PHF14, PI4KB, PIGB, PKD2L2, PKNOX1, PLA2G2E, PLEKHH3, PNLIPRP2, POLM, POLR2A, PPP1R37, PPP2R2D, PRCC, PRDM16,
PRKCG, PSORS1C1, R3HCC1L, RABEP2, RASGRP2, RBPJL, REG1CP, RELA, RERE, RGS12, RNF6, RNF8, RPA4, RPL23A, RPS6KA6, RPS6KC1, RUNX1, SAA3P, SCAND2P, SH3PXD2A, SIGLEC8, SIPA1, SIRT4, SLC1A2, SLC25A28,
SLC25A30, SLC38A7, SMG6, SNAI1, SNAPC4, SNTB1, SNTB2, SP2, SPAM1, SPI1, SRPK2, STAM2, STX6, SUGP1, SUPT7L, SYTL2, TAOK3, TAS2R14, TBC1D22A, TBR1, TBX1, TBX2, TCP11L1, TECTA, TEX28,
THAP3, TLX2, TMEM63A, TMEM74B, TMOD2, TNR, TOP3B, TP53AIP1, TPSD1, TREH, TRIM46, TRMT2A, TRMT44, TRMU, TRPA1, TRPC2, TRPC5, TUBB7P, TYK2, UBE3A, ULK1, ULK4, URGCP, VAMP4, VAMP7,
VPS13B, VPS53, VPS54, WARS2, WTAP, WWP2, XRCC1, XRCC4, ZBTB22, ZBTB7A, ZBTB7B, ZER1, ZFTRAF1, ZKSCAN5, ZNF174, ZNF200, ZNF205-AS1, ZNF235, ZNF343, ZNF614, ZNF710, ZNF76, ZNF780B, ZPR1P1, ZZEF1

Down-regulated or lower (300):
ABCF2, ABCG4, ACKR2, ACRV1, ADAM10, ADAM19, ADAM20, ADAMTS8, ADGRL1, ALOX12P2, AMELY, ANGEL1, ANK1, ANXA2, APEX1, ARHGAP10, ARIH2, ARMC7, ARR3, ART1, ASIC2, ATG10, B4GALNT1, B4GALT2, B9D1,
BCCIP, BFSP2, BLTP1, BOK, BRD7P3, BTD, BUB1, CBLN1, CCDC57, CCDC70, CCHCR1, CCL24, CCND1, CCT5, CDC25A, CEACAM21, CEMP1, CENPM, CEP97, CNGB3, COL4A3, CPA4, CRX, CRYBB2, CST8,
CUL1, CYLC1, CYLC2, DAB1, DARS2, DDX18, DKFZP434A062, DNAJB12, DOC2A, DPY19L1, DUT, E2F1, EIF3A, ELP6, EPHA1, EPPIN, ERC2-IT1, ERCC6L, ETV3, FAM234B, FAM90A1, FANCC, FASTK, FBXO40, FGF23,
FGF6, FILIP1L, FLJ20712, FOXE3, FRMD8, GAB1, GABRR2, GAPDHS, GDNF, GET1, GFRA2, GNS, GP6, GPATCH4, GPR18, GPR31, GPX5, GUCA1B, GYPB, H2BC15, HCRT, HEYL, HFE, HLA-DOA, HMGB1,
HTR1D, HTR6, HUNK, ICMT, ID2B, IFT122, IGHG1, IKZF4, IL5RA, IMPACT, INCENP, INHBC, IPO7, IPO9, ISG20L2, ITGB1BP2, ITPK1, ITSN1, JAK3, JPH2, JRK, KAT8, KCNAB3, KCNH2, KCNJ14,
KCNK15, KCTD2, KDM4C, KEL, KIF20B, KIR2DS5, KLRD1, KRT3, KRT32, KRT38, KRT84, L2HGDH, LINC01963, LMAN1L, LMAN2, LOC100128640, LOC100130331, LOC100506469, LOC100507619, LOC730227, LRP6, LUC7L, LYZL6, MAGEB4, MASP1,
MBTPS2, MC1R, MFAP3, MIF, MKRN3, MKS1, MMP16, MNX1, MSH3, MTNR1B, MYL6, NAA40, NCKIPSD, NDST2, NDUFB7, NIPAL3, NOCT, NOP56, NOS1, NSD1, NUDT7, NUP188, OCLM, OPRL1, OR10H1,
OR12D2, OR1A1, OR1F1, OR7C2, OSGEPL1, PAGR1, PBRM1, PCNA, PCNX1, PDE11A, PDE6B, PDGFB, PDIA4, PDK2, PDS5A, PFN1, PGM5, PHC3, PIGO, PLAA, PLAAT2, PLCH1, POU4F2, PPFIA4, PPIB,
PPM1D, PRAMEF12, PRMT8, PSG1, PTPRJ, PYCR1, QTMAN, RAI1, RASSF8, RCE1, RDH5, RECQL4, RECQL5, RHEB, RMND5B, RNF40, ROS1, RPL10, RPL23, RPL23AP32, RPL3, RPL34, RPL7, RPS14, RPS27,
RPS28, RPS29, RPS6, RXYLT1, S100A4, S100A5, SARDH, SAYSD1, SCIN, SCLY, SCNN1G, SEC14L4, SGF29, SHB, SHPK, SLC12A4, SLC16A5, SLC19A3, SLC26A10P, SLC39A2, SLC4A2, SLC8A1, SLC8A2, SLTM, SMAD9,
SMG8, SMU1, SPAG7, SPCS3, SPDL1, SPTA1, SPTB, SPTLC2, SSX3, STMN1, SUPT16H, SYDE1, SYN3, TAS2R7, TBC1D29P, TBCD, TEDC2, THAP11, THTPA, TIMELESS, TM9SF1, TMED10, TOMM22, TOP3A, TRAV8-3,
TRD, TRGV5, TSPAN9, TSR1, TXNDC9, TYMS, UGGT1, URB2, USP2, VDAC1, VDAC3, VPS13A, VPS13D, WRNIP1, XKR8, XRCC3, YBX2, YIPF5, ZFHX2, ZFP37, ZFR2, ZMYM6, ZNF286A, ZNF696, ZNF783
